Set: PROX1
Species: Homo sapiens
Database: Harmonizome dataset CM4AI KOLF21J CRISPRi Gene Perturbation Atlas
Description: prospero homeobox 1. The protein encoded by this gene is a member of the homeobox transcription factor family. Members of this family contain a homeobox domain that consists of a 60-amino acid helix-turn-helix structure that binds DNA and RNA. The protein encoded by this gene is conserved across vertebrates and may play an essential role during development. Altered levels of this protein have been reported in cancers of different organs, such as colon, brain, blood, breast, pancreas, liver and esophagus. Alternative splicing results in multiple transcript variants. [provided by RefSeq, Jul 2012] (NCBI Entrez Gene Database, 5629)
Set type: gene perturbation
Association: gene-gene perturbation associations by differential expression of gene A following perturbation of gene B
Measurement: gene expression by RNA-seq

Increased expression (213):
CFAP70, NT5DC4, SLC10A6, GRIN3A, PDE7B, CYP3A43, TMPRSS15, PCDHGA7, GABRR2, EPN3, MS4A4E, OR51B5, ABHD1, PRSS50, ANKRD62, AMPD1, CFAP126, BCL2L15, ACADL, OR56A4, PITX3, KCNA2, THEMIS, PRR22, SLC5A9,
BSND, TMEM176B, BTC, RAX, TNNI1, HES7, SLC46A2, GPR55, OOSP1, C21orf140, ZSCAN5B, ETV2, USP26, FAM221B, ZNF506, MYO1A, ABHD16B, PNMA5, CFAP206, COA3, MYOM2, TAL2, RSPO1, BATF, RAB3A,
GDNF, PAX7, CCL5, TNFRSF9, CASP4, KRT23, CLEC5A, SSTR5, RLN3, TMEM121, ABCG5, TBC1D3I, ERVW-1, CES4A, PLG, KY, ST6GALNAC2, CAPN9, SCEL, GPR33, MYH7, ACER1, EPOP, MAB21L4, LITAFD,
REELD1, H2BK1, SMIM35, TRIM75, H2AC19, CLEC20A, GARIN6, GSTT4, SPACDR, TAF9B, C20orf202, SLC2A5, SH3TC1, MYH13, ZNF570, UROC1, ARL5C, PCDHA3, TAS2R5, GPR75, LY86, INHBE, KLRF1, MYOT, ASB5,
BDKRB2, SERPINA1, FAM228A, F5, GDF9, TIMD4, CAPN8, TSPO2, NPFF, SLC6A1, VAX2, POU1F1, IL21R, RNASE11, CALHM1, TAF7L, PAGE4, APOC2, FIBIN, ZFPM1, GRK7, SERPINB12, EBF3, KCNK9, ZNF132,
AKR1B15, PLSCR5, TEX29, ZBP1, CEBPA, PCDHGA2, CCL17, CYP2D6, NYX, RBBP8NL, ROS1, KCNA7, ESPNL, LAMB3, FAM151A, OR5B2, ADGRD1, PRH2, VRTN, FSHR, SAMD9, CTXN2, TF, TPPP2, TPPP3,
IP6K3, CNR2, GHRH, DEFB134, TRPM2, CCNO, LHB, TGM7, CHTF8, ADAM20, PRSS22, MMP13, GPRC5D, MNX1, NLRP9, ASCL2, SLC25A29, GPD1, GH2, STMND1, NMUR1, ACKR1, DDX4, TOPAZ1, ZMYND15,
C19orf84, AMER2, FCN3, KCNH5, FITM1, CYP4A22, CMTM2, ABO, PCDHGA6, KCNH3, GGN, MOG, MTRES1, MMP9, DSC2, GABARAPL1, PRIM1, GABARAP, ZBTB8A, USH1C, AP3S2, PAFAH1B2, RSRP1, DYNLRB1, NPL,
HIGD1A, CIRSR, MAPK6, SLC27A5, FBXO33, GRM8, CDC42EP3, TPD52L2, ELK1, SCGB3A2, EEF1AKMT1, KIF5A, DCDC2C

Decreased expression (98):
- S1PR3 (sphingosine-1-phosphate receptor 3)
- POLR2J2 (RNA polymerase II subunit J2)
- SNAP25 (synaptosome associated protein 25)
- CDC42BPB (CDC42 binding protein kinase beta)
- LIPT2-AS1 (LIPT2 antisense RNA 1)
- GTF3C4 (general transcription factor IIIC subunit 4)
- PSME3 (proteasome activator subunit 3)
- ECE2 (endothelin converting enzyme 2)
- TOX (thymocyte selection associated high mobility group box)
- TMEM196 (transmembrane protein 196)
- SCAF4 (SR-related CTD associated factor 4)
- VPS13B (vacuolar protein sorting 13 homolog B)
- NPIPA7 (nuclear pore complex interacting protein family member A7)
- SPATA12 (spermatogenesis associated 12)
- IQCN (IQ motif containing N)
- CFAP100 (cilia and flagella associated protein 100)
- ARHGEF11 (Rho guanine nucleotide exchange factor 11)
- GPATCH2 (G-patch domain containing 2)
- CASKIN2 (CASK interacting protein 2)
- RAB4B (RAB4B, member RAS oncogene family)
- LRG1 (leucine rich alpha-2-glycoprotein 1)
- LCN12 (lipocalin 12)
- CPTP (ceramide-1-phosphate transfer protein)
- GYPE (glycophorin E (MNS blood group))
- KDM6B (lysine demethylase 6B)
- SYCP3 (synaptonemal complex protein 3)
- BMP8B (bone morphogenetic protein 8b)
- SPMIP3 (sperm microtubule inner protein 3)
- INSYN1 (inhibitory synaptic factor 1)
- TAMALIN (trafficking regulator and scaffold protein tamalin)
- ZNF726 (zinc finger protein 726)
- MLANA (melan-A)
- PRG4 (proteoglycan 4)
- ABHD15 (abhydrolase domain containing 15)
- GJA9 (gap junction protein alpha 9)
- PNPLA1 (patatin like domain 1, omega-hydroxyceramide transacylase)
- PCDH12 (protocadherin 12)
- NRSN1 (neurensin 1)
- CYSRT1 (cysteine rich tail 1)
- PKHD1L1 (PKHD1 like 1)
- CFAP61 (cilia and flagella associated protein 61)
- C2CD4D (C2 calcium dependent domain containing 4D)
- MZB1 (marginal zone B and B1 cell specific protein)
- MYH7B (myosin heavy chain 7B)
- WNT4 (Wnt family member 4)
- OVCH1 (ovochymase 1)
- LRRC24 (leucine rich repeat containing 24)
- CFAP410 (cilia and flagella associated protein 410)
- CD79B (CD79b molecule)
- MEOX2 (mesenchyme homeobox 2)
- BMP2 (bone morphogenetic protein 2)
- HPSE (heparanase)
- MALRD1 (MAM and LDL receptor class A domain containing 1)
- EYA1 (EYA transcriptional coactivator and phosphatase 1)
- MAP2K6 (mitogen-activated protein kinase kinase 6)
- IQSEC1 (IQ motif and Sec7 domain ArfGEF 1)
- CD320 (CD320 molecule)
- KCNIP4 (potassium voltage-gated channel interacting protein 4)
- P2RX4 (purinergic receptor P2X 4)
- EGLN1 (egl-9 family hypoxia inducible factor 1)
- SPINK8 (serine peptidase inhibitor Kazal type 8 (putative))
- SHROOM1 (shroom family member 1)
- HMG20A (high mobility group 20A)
- KCNH4 (potassium voltage-gated channel subfamily H member 4)
- NR3C2 (nuclear receptor subfamily 3 group C member 2)
- LEMD3 (LEM domain containing 3)
- TLN2 (talin 2)
- ATP10D (ATPase phospholipid transporting 10D (putative))
- DDX42 (DEAD-box helicase 42)
- PRKD1 (protein kinase D1)
- SUV39H2 (SUV39H2 histone lysine methyltransferase)
- SEPTIN10 (septin 10)
- KIAA1671 (KIAA1671)
- CECR2 (CECR2 histone acetyl-lysine reader)
- SACS (sacsin molecular chaperone)
- NIBAN1 (niban apoptosis regulator 1)
- C1QTNF6 (C1q and TNF related 6)
- MOGAT3 (monoacylglycerol O-acyltransferase 3)
- UBXN2B (UBX domain protein 2B)
- ATAD2B (ATPase family AAA domain containing 2B)
- FRS3 (fibroblast growth factor receptor substrate 3)
- MYLK4 (myosin light chain kinase family member 4)
- ZNF426 (zinc finger protein 426)
- RAPGEF2 (Rap guanine nucleotide exchange factor 2)
- FOXK2 (forkhead box K2)
- SPATA20 (spermatogenesis associated 20)
- C6orf62 (chromosome 6 open reading frame 62)
- ARHGEF26 (Rho guanine nucleotide exchange factor 26)
- STC1 (stanniocalcin 1)
- UPF3B (UPF3B regulator of nonsense mediated mRNA decay)
- ODR4 (odr-4 GPCR localization factor homolog)
- ADA2 (adenosine deaminase 2)
- DOCK9 (dedicator of cytokinesis 9)
- BCL11A (BCL11 transcription factor A)
- DMTF1 (cyclin D binding myb like transcription factor 1)
- API5 (apoptosis inhibitor 5)
- ZSWIM9 (zinc finger SWIM-type containing 9)
- KDM6A (lysine demethylase 6A)
